Gene set: LJP007 PC3 24H-HG-14-10-04-10
Species: Homo sapiens
Database: Enrichr library LINCS L1000 Chem Pert
Set type: genes differentially expressed after treatment with a drug or compound
Resource: https://clue.io/

Up-regulated or higher (83):
- DHCR7 (7-dehydrocholesterol reductase)
- XIST (X inactive specific transcript)
- SORBS1 (sorbin and SH3 domain containing 1)
- P4HTM (prolyl 4-hydroxylase, transmembrane)
- SLC38A1 (solute carrier family 38 member 1)
- ATP9A (ATPase phospholipid transporting 9A)
- MAFF (MAF bZIP transcription factor F)
- ABCC3 (ATP binding cassette subfamily C member 3)
- ADD3 (adducin 3)
- MAGEA3 (MAGE family member A3)
- ATP6AP1 (ATPase H+ transporting accessory protein 1)
- RNF128 (ring finger protein 128)
- MAP7 (microtubule associated protein 7)
- CYP51A1 (cytochrome P450 family 51 subfamily A member 1)
- CEACAM6 (CEA cell adhesion molecule 6)
- PRUNE2 (prune homolog 2 with BCH domain)
- MAOA (monoamine oxidase A)
- DUSP6 (dual specificity phosphatase 6)
- SERINC3 (serine incorporator 3)
- SPRY1 (sprouty RTK signaling antagonist 1)
- KRT8 (keratin 8)
- FABP7 (fatty acid binding protein 7)
- HPGD (15-hydroxyprostaglandin dehydrogenase)
- AQP1 (aquaporin 1 (Colton blood group))
- FZD5 (frizzled class receptor 5)
- MAN2A1 (mannosidase alpha class 2A member 1)
- DHCR24 (24-dehydrocholesterol reductase)
- ZNF91 (zinc finger protein 91)
- PERP (p53 apoptosis effector related to PMP22)
- ALDOC (aldolase, fructose-bisphosphate C)
- NEAT1 (nuclear paraspeckle assembly transcript 1)
- AREG (amphiregulin)
- TFPI (tissue factor pathway inhibitor)
- AHR (aryl hydrocarbon receptor)
- QPCT (glutaminyl-peptide cyclotransferase)
- LPIN1 (lipin 1)
- VNN1 (vanin 1)
- OPTN (optineurin)
- SQLE (squalene epoxidase)
- ETV1 (ETS variant transcription factor 1)
- LDLR (low density lipoprotein receptor)
- GBP2 (guanylate binding protein 2)
- S100P (S100 calcium binding protein P)
- FAM50A (family with sequence similarity 50 member A)
- TPP1 (tripeptidyl peptidase 1)
- STXBP2 (syntaxin binding protein 2)
- P2RX4 (purinergic receptor P2X 4)
- MXRA5 (matrix remodeling associated 5)
- BHLHE41 (basic helix-loop-helix family member e41)
- KRT18 (keratin 18)
- ELL2 (elongation factor for RNA polymerase II 2)
- MAPKAPK5 (MAPK activated protein kinase 5)
- BTG1 (BTG anti-proliferation factor 1)
- INSIG1 (insulin induced gene 1)
- MSMO1 (methylsterol monooxygenase 1)
- AKR1C3 (aldo-keto reductase family 1 member C3)
- EFNA1 (ephrin A1)
- SLC67A1 (solute carrier family 67 member 1)
- WFDC1 (WAP four-disulfide core domain 1)
- NET1 (neuroepithelial cell transforming 1)
- ITPR3 (inositol 1,4,5-trisphosphate receptor type 3)
- DNAJC6 (DnaJ heat shock protein family (Hsp40) member C6)
- MEIS1 (Meis homeobox 1)
- MAGEA6 (MAGE family member A6)
- NEBL (nebulette)
- IDI1 (isopentenyl-diphosphate delta isomerase 1)
- LMBRD1 (LMBR1 domain containing 1)
- NPC1 (NPC intracellular cholesterol transporter 1)
- SELENOP (selenoprotein P)
- BEX1 (brain expressed X-linked 1)
- CERS6 (ceramide synthase 6)
- SCD (stearoyl-CoA desaturase)
- INHBB (inhibin subunit beta B)
- NSDHL (NAD(P) dependent 3-beta-hydroxysteroid dehydrogenase NSDHL)
- MELK (maternal embryonic leucine zipper kinase)
- SQSTM1 (sequestosome 1)
- COL4A5 (collagen type IV alpha 5 chain)
- APOD (apolipoprotein D)
- TM4SF1 (transmembrane 4 L six family member 1)
- ADGRG6 (adhesion G protein-coupled receptor G6)
- SMPDL3A (sphingomyelin phosphodiesterase acid like 3A)
- CHGB (chromogranin B)
- SDC4 (syndecan 4)

Down-regulated or lower (70):
- SERPINE2 (serpin family E member 2)
- STMN1 (stathmin 1)
- CCNA2 (cyclin A2)
- GGH (gamma-glutamyl hydrolase)
- CDC25B (cell division cycle 25B)
- CXCL1 (C-X-C motif chemokine ligand 1)
- SUV39H1 (SUV39H1 histone lysine methyltransferase)
- MICU2 (mitochondrial calcium uptake 2)
- RFC2 (replication factor C subunit 2)
- ECI2 (enoyl-CoA delta isomerase 2)
- MRPS2 (mitochondrial ribosomal protein S2)
- POLE2 (DNA polymerase epsilon 2, accessory subunit)
- FABP5 (fatty acid binding protein 5)
- TUBB6 (tubulin beta 6 class V)
- RFC3 (replication factor C subunit 3)
- LAMP5 (lysosome associated membrane protein 5)
- TYMS (thymidylate synthetase)
- HSPH1 (heat shock protein family H (Hsp110) member 1)
- DPYD (dihydropyrimidine dehydrogenase)
- EFEMP1 (EGF-like fibulin extracellular matrix protein 1)
- SRGN (serglycin)
- TCL1A (TCL1 family AKT coactivator A)
- CD81 (CD81 molecule)
- IGFBP3 (insulin like growth factor binding protein 3)
- DTL (denticleless E3 ubiquitin protein ligase adapter)
- ZMYM2 (zinc finger MYM-type containing 2)
- KCTD12 (potassium channel tetramerization domain containing 12)
- EZH2 (enhancer of zeste 2 polycomb repressive complex 2 subunit)
- AUTS2 (activator of transcription and developmental regulator AUTS2)
- DNASE1L3 (deoxyribonuclease 1L3)
- S100A2 (S100 calcium binding protein A2)
- LTF (lactotransferrin)
- IGFBP2 (insulin like growth factor binding protein 2)
- COTL1 (coactosin like F-actin binding protein 1)
- ID3 (inhibitor of DNA binding 3)
- PBK (PDZ binding kinase)
- LMNB1 (lamin B1)
- MYCBP (MYC binding protein)
- H4C3 (H4 clustered histone 3)
- NR3C1 (nuclear receptor subfamily 3 group C member 1)
- BAZ1A (bromodomain adjacent to zinc finger domain 1A)
- CTNNAL1 (catenin alpha like 1)
- RGS2 (regulator of G protein signaling 2)
- ANP32E (acidic nuclear phosphoprotein 32 family member E)
- RPS4Y1 (ribosomal protein S4 Y-linked 1)
- KIF20A (kinesin family member 20A)
- RGS4 (regulator of G protein signaling 4)
- HERC5 (HECT and RLD domain containing E3 ubiquitin protein ligase 5)
- YKT6 (YKT6 vesicular SNARE protein)
- MYBL1 (MYB proto-oncogene like 1)
- ODC1 (ornithine decarboxylase 1)
- RBP1 (retinol binding protein 1)
- SKP2 (S-phase kinase associated protein 2)
- PAICS (phosphoribosylaminoimidazole carboxylase and phosphoribosylaminoimidazolesuccinocarboxamide synthase)
- ALOX5 (arachidonate 5-lipoxygenase)
- ALDH1A3 (aldehyde dehydrogenase 1 family member A3)
- CDK1 (cyclin dependent kinase 1)
- ADISSP (adipose secreted signaling protein)
- CHEK2 (checkpoint kinase 2)
- FOSL1 (FOS like 1, AP-1 transcription factor subunit)
- ZFP36L1 (ZFP36 like 1 zinc finger CCCH-type)
- CKS2 (CDC28 protein kinase regulatory subunit 2)
- FGL2 (fibrinogen like 2)
- PLK1 (polo like kinase 1)
- BIRC5 (baculoviral IAP repeat containing 5)
- HLA-DQB1 (major histocompatibility complex, class II, DQ beta 1)
- PCLAF (PCNA clamp associated factor)
- SMC2 (structural maintenance of chromosomes 2)
- PENK (proenkephalin)
- NAV3 (neuron navigator 3)
